BRD-K88625236_-666_A375_6.0_h_10.0_um
Homo sapiens, Harmonizome dataset LINCS L1000 CMAP Signatures of Differentially Expressed Genes for Small Molecules

Set type: small molecule perturbation
Association: gene-small molecule associations by differential expression of gene following small molecule perturbation
Measurement: gene expression by L1000 assay

Increased expression (50):
- NEFL (neurofilament light chain)
- ACTA1 (actin alpha 1, skeletal muscle)
- RFTN1 (raftlin, lipid raft linker 1)
- DNMT3A (DNA methyltransferase 3 alpha)
- STAB1 (stabilin 1)
- CRABP1 (cellular retinoic acid binding protein 1)
- SLC38A1 (solute carrier family 38 member 1)
- MT1F (metallothionein 1F)
- TMEM176B (transmembrane protein 176B)
- VEGFA (vascular endothelial growth factor A)
- CCN2 (cellular communication network factor 2)
- SLC7A11 (solute carrier family 7 member 11)
- RPS6KA2 (ribosomal protein S6 kinase A2)
- ATP2B1 (ATPase plasma membrane Ca2+ transporting 1)
- IGL (immunoglobulin lambda locus)
- XBP1 (X-box binding protein 1)
- 1060P11.3
- TPD52L1 (TPD52 like 1)
- MAP7 (microtubule associated protein 7)
- CD52 (CD52 molecule)
- RAPGEF5 (Rap guanine nucleotide exchange factor 5)
- IGLV2-23 (immunoglobulin lambda variable 2-23)
- NDRG1 (N-myc downstream regulated 1)
- HSPA13 (heat shock protein family A (Hsp70) member 13)
- PPP1R3C (protein phosphatase 1 regulatory subunit 3C)
- DIPK1A (divergent protein kinase domain 1A)
- IGKV4-1 (immunoglobulin kappa variable 4-1)
- ABCG1 (ATP binding cassette subfamily G member 1)
- CHAC1 (ChaC glutathione specific gamma-glutamylcyclotransferase 1)
- ETS2 (ETS proto-oncogene 2, transcription factor)
- DDIT4 (DNA damage inducible transcript 4)
- DOCK4 (dedicator of cytokinesis 4)
- GUSBP11 (GUSB pseudogene 11)
- HMOX1 (heme oxygenase 1)
- TRAF5 (TNF receptor associated factor 5)
- IGHM (immunoglobulin heavy constant mu)
- STC2 (stanniocalcin 2)
- ASNS (asparagine synthetase (glutamine-hydrolyzing))
- CA2 (carbonic anhydrase 2)
- ALOX5AP (arachidonate 5-lipoxygenase activating protein)
- FRZB (frizzled related protein)
- PLPP3 (phospholipid phosphatase 3)
- PRUNE2 (prune homolog 2 with BCH domain)
- MTERF3 (mitochondrial transcription termination factor 3)
- NEB (nebulin)
- TMEM176A (transmembrane protein 176A)
- PRKACB (protein kinase cAMP-activated catalytic subunit beta)
- SLN (sarcolipin)
- IGLL3P (immunoglobulin lambda like polypeptide 3, pseudogene)
- PCK2 (phosphoenolpyruvate carboxykinase 2, mitochondrial)

Decreased expression (42):
- LDLR (low density lipoprotein receptor)
- ATP6V1D (ATPase H+ transporting V1 subunit D)
- TBC1D4 (TBC1 domain family member 4)
- CLEC11A (C-type lectin domain containing 11A)
- CXCL8 (C-X-C motif chemokine ligand 8)
- TM9SF3 (transmembrane 9 superfamily member 3)
- TGFA (transforming growth factor alpha)
- TKT (transketolase)
- ANXA3 (annexin A3)
- SORD (sorbitol dehydrogenase)
- MNDA (myeloid cell nuclear differentiation antigen)
- PTGES (prostaglandin E synthase)
- SGPL1 (sphingosine-1-phosphate lyase 1)
- KRT4 (keratin 4)
- CLC (Charcot-Leyden crystal galectin)
- CCNG1 (cyclin G1)
- UGCG (UDP-glucose ceramide glucosyltransferase)
- DLG5 (discs large MAGUK scaffold protein 5)
- CDH2 (cadherin 2)
- DHCR24 (24-dehydrocholesterol reductase)
- NQO1 (NAD(P)H quinone dehydrogenase 1)
- DKK1 (dickkopf Wnt signaling pathway inhibitor 1)
- CPVL (carboxypeptidase vitellogenic like)
- RDH11 (retinol dehydrogenase 11)
- BEX1 (brain expressed X-linked 1)
- ANXA1 (annexin A1)
- IRS2 (insulin receptor substrate 2)
- ZBTB18 (zinc finger and BTB domain containing 18)
- S100A9 (S100 calcium binding protein A9)
- LCN2 (lipocalin 2)
- TLCD3A (TLC domain containing 3A)
- SAR1A (secretion associated Ras related GTPase 1A)
- CCN1 (cellular communication network factor 1)
- IL6ST (interleukin 6 cytokine family signal transducer)
- ADD3 (adducin 3)
- GATA3 (GATA binding protein 3)
- UBE2S (ubiquitin conjugating enzyme E2 S)
- FIS1 (fission, mitochondrial 1)
- IGFBP4 (insulin like growth factor binding protein 4)
- SELL (selectin L)
- TFPI2 (tissue factor pathway inhibitor 2)
- HMGCS1 (3-hydroxy-3-methylglutaryl-CoA synthase 1)
